# IFNL3

Organism: Homo sapiens
Source: Harmonizome dataset LINCS L1000 CMAP CRISPR Knockout Consensus Signatures
Set type: gene perturbation
Association: gene-gene associations by differential expression of gene A following perturbation of gene B
Measurement: gene expression by L1000 assay

interferon, lambda 3. This gene encodes a cytokine distantly related to type I interferons and the IL-10 family. This gene, interleukin 28A (IL28A), and interleukin 29 (IL29) are three closely related cytokine genes that form a cytokine gene cluster on a chromosomal region mapped to 19q13. Expression of the cytokines encoded by the three genes can be induced by viral infection. All three cytokines have been shown to interact with a heterodimeric class II cytokine receptor that consists of interleukin 10 receptor, beta (IL10RB) and interleukin 28 receptor, alpha (IL28RA). [provided by RefSeq, Jul 2008] (NCBI Entrez Gene Database, 282617)

Increased expression (249):
S100P, AKR1B10, IFI27, DNAJA3, FABP4, EEF1A2, LGALS13, DHRS2, SPINK1, CA2, BST2, PLP1, XIC, ISG15, SRC, ANXA10, NDN, ANXA3, DUSP5, ARPP19, IFIT1, TSPAN8, ATF3, DKK1, JPT1,
ARL14, S100A7, ITGA6, IFIT3, ABCG2, HERC5, SPARCL1, CDKN1A, F2RL1, EDN3, CD40, PHLDA1, SST, CASP10, FGF13, ELF1, RASSF2, BIRC3, KYNU, GPR137B, LY6D, GBP1, LY96, PLAAT3, TM4SF4,
FABP7, MYO1C, GATM, SMC1A, S100A10, AK4, IFI44, NRN1, GLOD4, ABCA8, IFI6, GPM6B, EIF5A, OASL, CAV2, PSCA, TFPI, AADAC, LGALS4, CTSS, EDNRB, LMO2, CRIP1, CXCL5, HSD17B2,
NLRP2, C7, CTSE, DCHS1, TNNC1, METRN, IL32, PEG3, MAGEA3, IFI16, HBB, IFI44L, DUOX2, SULT1C2, NHERF1, RNF11, PBX1, TARP, EGR2, NUDT9, SERPINB1, HOPX, NES, GASK1B, TFF2,
DCPH1, CYTIP, TAC1, KDM6A, GOLGA8A, SERPINB8, GCH1, LINC00623, TFF1, GPR171, HOXB7, KLHL41, MOCOS, SULT1A1, PDE4B, NID1, CALML5, MSX1, PMP2, ADGRG2, MYBPC1, SUB1, CAV1, PDZK1IP1, PHF11,
COL11A1, PTPRZ1, TLR4, GPRC5B, CFI, ACTA1, LIAS, FCGBP, HEPH, PDLIM5, IFNGR1, CDC20, MX2, LSM5, RPS27L, OAS1, TPD52, SMPX, MAFB, ALDH1A1, DMTF1, SPRR3, SELL, MT1F, CEBPB,
ATP6V1D, SRPX2, GKN1, MT1G, CSGALNACT1, CNOT4, SLAMF7, DIO2, IVL, FBXO11, PDZK1, ARID4A, APOBEC3A, IFITM1, PTCH1, ISLR, CCK, CASP8, MT2A, CD93, SP110, ASAP1, MYOT, TFAP2C, MT1H,
SSBP1, ATG3, IFI35, PSMB9, PCSK5, B4GALT4, LGALS3BP, GBP2, ISG20, GTF2H5, MUC5AC, PSMB8, IFIT2, MCL1, ANXA2, TM4SF20, PLAAT4, HERC6, FOXO1, CYP2C18, ENPEP, LYZ, UPP1, ZNF267, CYP3A5,
HSPB8, PLEK, KRT20, IL33, ADGRG6, MT1HL1, RBMS1, MAP3K7CL, RHOF, C1S, CALCRL, SERPINB9, NPL, SAT1, INAVA, CXCL11, CXCL10, GCNT3, DNAJB4, LUM, KPNA4, MCAM, BTN3A2, ABLIM1, CRCT1,
LXN, CFD, MRPS33, NLGN4X, AOX1, MEP1A, CLEC2B, AASS, ALDH1A2, UGT2B28, RPS26, VILL, TRIM16, SLC7A11, TCEAL2, IRF1, PLK1, VWF, MRPS28, IMPA1, KLRB1, GSTK1, SI, PLSCR1

Decreased expression (249):
SSBP2, RPS4Y1, KDM5D, TPSAB1, MAP7, MYB, ELN, CLDN3, EIF1AY, PTK2, IPO13, CD9, PEG10, AUTS2, AKR1C2, NREP, CEBPA, DEGS1, TGFBI, VTCN1, JPT2, DDX3Y, WDR7, CDC42EP3, ANGPT1,
HDAC9, VEGFA, CDH6, PRKAR2B, TIMM22, NFATC3, EXPH5, MEIS1, CP, CDK2AP1, SCGB1A1, AKR1C1, MCOLN1, DPYSL2, TUBA1A, DDAH1, SERPINF1, CTBP2, INHBA, FST, NDRG1, ITGBL1, BTF3P11, SIX2, KIAA0930,
COMP, DACH1, LOXL1, CHI3L1, HOXC10, BCAT2, SLC26A2, ACAN, CD4, GARS1, LGR5, VAV3, FASN, NOTCH1, GRK2, TRPS1, TNC, BCL11A, SOX9, COL9A2, PRPF4, RTN1, AGAP1, ICA1, SYBU,
CYB5R3, SLC38A1, PTMS, GPER1, SDC2, DSP, CHKB, AKR1C3, PLXND1, BAMBI, AK1, LSS, AAMDC, TXLNA, KCTD12, SC5D, SCGB1D2, CFB, DAB2, CEMIP, SMAD7, CIT, EML3, FARP1, SORBS2,
PLXNB1, IRX5, P4HTM, FBN2, CELSR1, PCP4, ADARB1, PLD3, REPIN1, PROM1, TOB1, LDOC1, FADS1, PNKP, CYFIP2, IL17RB, PCOLCE2, EYA2, TM7SF2, DEPTOR, MUC16, LTBP2, CYP1B1, NUPR1, SMYD3,
CNPY3, EPHB2, ANPEP, CPSF4, IGFBP5, SLC34A2, CBX5, PTP4A2, MAMLD1, DPP4, ARHGAP22, CDC25B, KRT19, PCOLCE, CCNB2, CTIF, PPL, ST6GAL1, ADAMTS1, TENM4, DHCR24, RCAN2, IDH2, SFTPA2, CD84,
WFDC2, P3H2, CD37, SLC1A3, GHR, ADCY1, SCGB2A1, PPP6R2, ABCC4, CUEDC1, PTK2B, XYLT1, MXD4, CAPN1, GPSM2, KANK1, SCD, NAPA, FBXW2, MAZ, SFTPC, CLDN4, DNM1L, STK26, UCHL1,
IGFBP3, RRBP1, TWIST1, TFPI2, MAOB, RNF43, EHD2, CTPS1, CA12, GSE1, NUP210, FOXD1, KCNK3, LGR4, PRUNE2, PLCB3, ALDH3A2, ITGAX, EHF, RAPSN, SH3TC1, LOC283683, TOX, HPGDS, MTMR1,
STK38, AEBP1, SKP2, FXYD2, RAI14, POLR2D, LRBA, CD1C, TSPAN12, MZF1, JAG2, NEO1, TRAPPC3, SQLE, PER2, PLXNB2, ZNF331, TCF4, ROGDI, CRYM, MYH11, SH3BP4, FCER1A, NETO2, DENND4B,
SLC2A6, STEAP3, TSPO, ZBTB16, ARHGEF18, HS2ST1, ATP13A3, SCGN, LARP6, NPY, ST18, HMGCS1, AOPEP, KRT14, DIPK1A, ASS1, RPRD2, MAD1L1, SGCE, KCNS3, CNOT3, P3H4, IQSEC1, SCGB2A2

Link: https://ncbi.nlm.nih.gov/gene/282617
